Organism: Homo sapiens
Source: Harmonizome dataset CMAP Signatures of Differentially Expressed Genes for Small Molecules
Set type: small molecule perturbation
Association: gene-small molecule associations by differential expression of gene following small molecule perturbation
Measurement: gene expression by microarray

Increased expression (99):
- ABCG1 (ATP binding cassette subfamily G member 1)
- ADGRB2 (adhesion G protein-coupled receptor B2)
- ADRB3 (adrenoceptor beta 3)
- AGFG2 (ArfGAP with FG repeats 2)
- AKAP13 (A-kinase anchoring protein 13)
- APAF1 (apoptotic peptidase activating factor 1)
- APBB2 (amyloid beta precursor protein binding family B member 2)
- BMP2 (bone morphogenetic protein 2)
- BTBD18 (BTB domain containing 18)
- BTN3A1 (butyrophilin subfamily 3 member A1)
- C7 (complement C7)
- C8orf44 (chromosome 8 putative open reading frame 44)
- CCDC121 (coiled-coil domain containing 121)
- CCDC134 (coiled-coil domain containing 134)
- CCND2 (cyclin D2)
- CCZ1 (CCZ1 vacuolar protein trafficking and biogenesis associated)
- CD52 (CD52 molecule)
- CD53 (CD53 molecule)
- CD86 (CD86 molecule)
- CDHR2 (cadherin related family member 2)
- CEACAM7 (CEA cell adhesion molecule 7)
- CFAP70 (cilia and flagella associated protein 70)
- CFH (complement factor H)
- CHAT (choline O-acetyltransferase)
- COL11A1 (collagen type XI alpha 1 chain)
- CTSZ (cathepsin Z)
- CWH43 (cell wall biogenesis 43 C-terminal homolog)
- CXCR2 (C-X-C motif chemokine receptor 2)
- CYP2C9 (cytochrome P450 family 2 subfamily C member 9)
- DAPK2 (death associated protein kinase 2)
- DGCR8 (DGCR8 microprocessor complex subunit)
- DICER1 (dicer 1, ribonuclease III)
- DOK4 (docking protein 4)
- DTNB (dystrobrevin beta)
- EDIL3 (EGF like and discoidin domains 3)
- EFR3B (EFR3 homolog B)
- EPHB1 (EPH receptor B1)
- FLRT2 (fibronectin leucine rich transmembrane protein 2)
- FRMD8 (FERM domain containing 8)
- FUT6 (fucosyltransferase 6)
- FZD10 (frizzled class receptor 10)
- G3BP1 (G3BP stress granule assembly factor 1)
- GABARAPL3 (GABA type A receptor associated protein like 3 (pseudogene))
- GABRB3 (gamma-aminobutyric acid type A receptor subunit beta3)
- GALNT3 (polypeptide N-acetylgalactosaminyltransferase 3)
- GBP2 (guanylate binding protein 2)
- GSTT4 (glutathione S-transferase theta 4)
- GUCY2F (guanylate cyclase 2F, retinal)
- HBP1 (HMG-box transcription factor 1)
- HHAT (hedgehog acyltransferase)
- HIP1 (huntingtin interacting protein 1)
- HUWE1 (HECT, UBA and WWE domain containing E3 ubiquitin protein ligase 1)
- IL11 (interleukin 11)
- ITGB8 (integrin subunit beta 8)
- KCNJ5 (potassium inwardly rectifying channel subfamily J member 5)
- KIDINS220 (kinase D interacting substrate 220)
- LLGL1 (LLGL scribble cell polarity complex component 1)
- LRRN2 (leucine rich repeat neuronal 2)
- LUM (lumican)
- MAP2K5 (mitogen-activated protein kinase kinase 5)
- MAPK8IP3 (mitogen-activated protein kinase 8 interacting protein 3)
- MEGF6 (multiple EGF like domains 6)
- MPZ (myelin protein zero)
- MTNR1A (melatonin receptor 1A)
- MUC8 (mucin 8)
- MYO1F (myosin IF)
- MYOZ2 (myozenin 2)
- NCOR2 (nuclear receptor corepressor 2)
- NDRG2 (NDRG family member 2)
- NMBR (neuromedin B receptor)
- NPTX2 (neuronal pentraxin 2)
- NUP88 (nucleoporin 88)
- OSBPL7 (oxysterol binding protein like 7)
- PADI2 (peptidyl arginine deiminase 2)
- PCDHB3 (protocadherin beta 3)
- PDHA2 (pyruvate dehydrogenase E1 subunit alpha 2)
- PKNOX1 (PBX/knotted 1 homeobox 1)
- PTPRJ (protein tyrosine phosphatase receptor type J)
- RECK (reversion inducing cysteine rich protein with kazal motifs)
- RHBDD3 (rhomboid domain containing 3)
- SCNN1G (sodium channel epithelial 1 subunit gamma)
- SERHL2 (serine hydrolase like 2)
- SFTPB (surfactant protein B)
- SH3BP2 (SH3 domain binding protein 2)
- SIRPA (signal regulatory protein alpha)
- SLC35D1 (solute carrier family 35 member D1)
- SLC4A7 (solute carrier family 4 member 7)
- SNAP25 (synaptosome associated protein 25)
- SORBS2 (sorbin and SH3 domain containing 2)
- SORT1 (sortilin 1)
- SPAG8 (sperm associated antigen 8)
- SRSF5 (serine and arginine rich splicing factor 5)
- TP63 (tumor protein p63)
- TRANK1 (tetratricopeptide repeat and ankyrin repeat containing 1)
- TRPM8 (transient receptor potential cation channel subfamily M member 8)
- TUBA3C (tubulin alpha 3c)
- VPS45 (vacuolar protein sorting 45 homolog)
- WT1-AS (WT1 antisense RNA)
- ZNF518A (zinc finger protein 518A)

Decreased expression (99):
ABL2, ACTC1, ADGRL2, AHSP, ANGPT4, ART1, ATP1A3, BET1L, BMP4, CBS, CD3D, CDK20, CHRNA9, CISH, CLEC2B, CLEC4E, CLUHP3, CRLF2, CYP1A1, CYP2W1, DDN, DUSP2, ENO3, EPHA4, EPHA5,
FAM110B, FBXO31, FMNL1, FSHB, GBX2, GPR75, GRB7, H2BC17, H4C4, HIRA, HIVEP3, IDI2-AS1, IL1RAPL2, KLHL25, KLHL36, KRT4, LOC100294391, LRRC2, LSM14B, LTC4S, MAGEB2, MBL1P, METTL25B, MYBBP1A, MYEF2,
N4BP2L2-IT2, NDNF, NIPAL2, NKX3-2, NPHS2, OLFML2B, OVOL1, PARP11, PDPR, PIP, PMCHL1, PRAF2, PRAMEF10, PRB3, RAB3IL1, RAB40AL, RNF2, RNF39, ROBO4, RSPH14, RUNX1-IT1, SCARA3, SCUBE3, SEMA4D, SETD1A,
SLC12A8, SLC16A6, SLC3A1, SPACA9, ST7L, TAOK1, TCP11, TFCP2L1, TINAGL1, TMEM74B, TSC22D4, TSGA10, UAP1L1, UCP1, UPK3B, VGF, VHL, ZNF205, ZNF446, ZNF573, ZNF639, ZNF749, ZNF76, ZSCAN2

Gene list: CP-320650-01-3822
